CPC006 VCAP 24H-cay10618-10.0
Homo sapiens, Enrichr library LINCS L1000 Chem Pert

Set type: genes differentially expressed after treatment with a drug or compound
Resource: https://clue.io/

Up-regulated or higher (36):
SNCA HSPA1L ESYT1 PTK2B APMAP MELK IL22RA1 JUN ADH5 PPIA TMEM230 AASS PTPRO HLA-DRA DSG2 XBP1 DICER1 FBXO9 ALDH18A1 CDC14A RBM15B CEP72 ETAA1 CHRNA2 RRP8
APOE AP1S1 KCNN4 CDC14B PPFIBP2 HSPH1 ENPP1 CDKN2D AKT1 FERMT2 C2CD5

Down-regulated or lower (12):
- AKTIP (AKT interacting protein)
- API5 (apoptosis inhibitor 5)
- ARL4A (ARF like GTPase 4A)
- BHMT2 (betaine--homocysteine S-methyltransferase 2)
- CAPNS1 (calpain small subunit 1)
- ELAVL2 (ELAV like RNA binding protein 2)
- ENC1 (ectodermal-neural cortex 1)
- FTSJ1 (FtsJ RNA 2'-O-methyltransferase 1)
- LMAN1 (lectin, mannose binding 1)
- P4HA2 (prolyl 4-hydroxylase subunit alpha 2)
- PLEKHH3 (pleckstrin homology, MyTH4 and FERM domain containing H3)
- STXBP1 (syntaxin binding protein 1)
